Organism: Homo sapiens
Source: Enrichr library L1000 Kinase and GPCR Perturbations
Set type: genes differentially expressed after knockdown, knockout, mutation or overexpression of the named gene
Resource: https://clue.io/

Up-regulated or higher (300):
ABCD1, ADAM18, ADAM22, ADAP1, ADCY10, AKT2, ANGEL2, ANKRD49, ANKS1B, AP3S2, ARHGAP1, ARHGEF15, ASCL3, ATAD5, ATRNL1, ATXN8OS, AVP, AVPR1B, BIN3-IT1, BMP8A, BTNL2, BTRC, C1orf159, C1QTNF1, C2orf72,
C5AR2, CAMK1G, CASP10, CBX8, CCR3, CDH9, CDK3, CDON, CEACAM21, CENPO, CENPQ, CEP152, CEP41, CFAP70, CFAP74, CHAT, CHRND, CLEC1A, CNOT2, CNOT4, CNR2, COPS2, CTCF, CYLC1, CYP11A1,
CYP19A1, CYP2U1, DAB1, DBF4B, DCHS2, DKFZP434A062, DLG2, DLX4, DMWD, DNAH17, DNM2, DRC4, E2F4, EDA, ELF4, ELK1, ELOVL5, EMX1, ERN1, ERP44, ESS2, FAM153A, FAM186A, FBXO42, FBXO46,
FER1L4, FFAR3, FGF12, FGF6, FLJ11710, G6PC2, GABRA4, GABRQ, GALNS, GBX1, GCM1, GCNT4, GGA3, GMEB2, GOLGA6A, GPR137, GPR3, GRIA1, GRID2, GRIN2A, GRIN2B, GRIP1, GRK3, GRM5, GRM7,
GSTCD, GSTT4, GUCY1A2, GUCY1B2, HAUS5, HCG9, HCRT, HDAC6, HESX1, HHLA1, HLA-DRB6, HOXC13, HOXC5, HS3ST3B1, IDUA, IKBKG, INHA, INTS15, IP6K1, IQCE, IRF2BP1, IRS4, IST1, JAK3, KANSL3,
KAZN, KCNA1, KCNA6, KCNC1, KIAA0319, KIAA1654, KIF17, KIR2DS1, KIR2DS4, KLF15, KLHL35, KRT85, KRTAP9-9, LATS1, LHCGR, LINC03124, LOC647070, LOC79015, LPAR2, LRRC3, LRRC37BP1, LUZP4, MAML1, MAP2K5, MAPKAPK5-AS1,
MARK2, MARK4, MAU2, MC2R, MC3R, MCF2, MMP25, MMP27, MOCS1, MTRF1L, MVK, MYBPH, MYF5, MZF1, N4BP1, NCR2, NDOR1, NDUFAF5, NEU3, NEUROD2, NOVA2, NR2E1, NR2F6, NR5A1, NUP88,
OGFR, OR10J1, OR1D2, OR1E1, OR2F1, OR7E24, OXT, P2RY4, PAK4, PCDHGC3, PDLIM1, PDS5B, PGRMC1, PHF24, PI4KB, PKDREJ, PLAC4, PMFBP1, PNPLA2, POU6F1, POU6F2, PPARD, PPY, PRPS1L1, PRR14L,
PRRG3, PSKH1, PTPN6, PTPRU, PVT1, RAB30, RAB40AL, RAP2B, RASGRF1, RAX, RBM12B-AS1, RBM39, RBMXL2, RELA, RGS6, RHO, RNASEH2B, RNASEL, RNF2, RPL28, RPL39L, RPS6KB2, RRN3P1, S1PR5, SCAND2P,
SCAP, SETDB1, SIK2, SKIL, SLC11A2, SLC5A2, SLC5A5, SLC6A9, SLC7A4, SNRNP70, SOCS1, SOCS7, SPACA9, SPICE1, SPPL2B, SPR, SPTBN4, ST3GAL4, STEEP1, STIM1, STRN4, STX6, SYCE1L, TACR1, TAF11,
TAF4B, TAF6L, TAFAZZIN, TATDN2, TBC1D2B, TBKBP1, TBX1, TCP10L, TECTA, TEX41, TGFB3, TIMM8A, TMEM74B, TMEM94, TNNI3K, TNR, TOP3A, TREML2, TRIM3, TRMT44, TSHZ2, TSNAXIP1, TYRO3, U2AF2, USP10,
USP7, VPS39, WHRN, WNT10B, WNT6, WRNIP1, XCR1, ZBP1, ZFP64, ZFR2, ZIM2, ZKSCAN8, ZNF154, ZNF235, ZNF263, ZNF324B, ZNF473, ZNF480, ZNF549, ZNF574, ZNF609, ZNF675, ZNF695, ZNF75D, ZNF79

Down-regulated or lower (300):
CTR9, NOL12, LILRA1, CEP164, PCMT1, HIBCH, SSTR1, MLNR, HABP4, CETN3, ULK4, MED8, CYP20A1, LOC100130331, PAFAH1B2, GOLGA2, CLTC, RBMS2, SEC23IP, MTHFR, AKAP8, RPS4X, DTNB, RRP7A, B9D1,
CEMP1, COA1, OR10C1, SIGLEC8, ADSL, RPL7A, CEP112, TXNRD3, RPS27, EEF1A1, H2BC3, KCTD7, OPRL1, MKRN7P, MMP16, DNAJC8, GFPT1, MLLT10, PPP3CB, RPS3A, CACNA1S, GHRHR, NUDT13, MATR3, AP4S1,
S100A5, PSMD1, GDNF, RPL6, LCMT2, MYH6, ARFGEF2, VIPR2, SLC25A4, PRRX2, ADRA1B, HOXD13, ANK1, MAPK13, ASB4, HLCS, OGG1, FSHR, RPL41, RPS18, TM2D1, SDHB, GLRA1, ACTG1, CRACDL,
HOXD12, CEP250, RPL30, ADPRH, KIF1C, TRAV8-3, RTCA, MYL3, RBMY2FP, SSX3, USP24, PEX13, CNOT9, PSME1, H2BC11, LINC01963, POU3F4, DHX57, SNAPC3, KAZALD1, RGS12, CCN2, IMMT, PGPEP1, TTC19,
ZNF688, DDX1, RPS15, ATP1B4, CHD7, SPTB, MAGEB4, SLC15A1, ARHGEF12, GYPE, H4C13, SIGLEC15, FASTKD2, BTBD7, MTOR, ARMC9, TRDN, FAM50B, MED18, MPHOSPH10, KDM4C, P3H3, CRHR2, CCDC40, RPLP1,
OR2B6, TADA2A, UGGT1, SLC4A1AP, SNX6, ZBTB14, PRDM9, RPL19, PRKCA, CABP5, CCDC134, THTPA, CDK5R2, SLCO5A1, PURA, SQSTM1, PATJ, GHR, UPF2, RPL23A, EEF1G, VAX2, BORCS8, TPT1, VCPIP1,
ABRAXAS2, STRN3, BRD8, ARIH2, SSBP1, BTBD1, PPARA, PPP1R3A, C2CD2L, RPS23, CIAO1, RPS10, PLA2G2E, PAX9, RPS19, TINF2, FGF22, SLC24A1, PREPL, SMARCC1, EIF4E2, CLCN1, SPAG7, HEYL, IPO8,
STRN, SLC9A7, FUT7, PCDHA2, NIN, SCN5A, CCT6A, AGO1, NUP93, SLC5A4, CASQ1, SMIM2, UCP3, PLAA, NFIX, RBBP4, AP3B1, AIMP1, ITGB3, RPS13, KRT36, HOXD9, KIFBP, GDF15, EXTL1,
TLE6, EMC1, RPL7, H2BC15, CC2D1A, CLCC1, ETV4, RPL27, PGM5, RPL24, MASP1, L2HGDH, STMN1, ZBTB7C, RBM34, GPR107, CSNK1E, DLX6, PSMB5, POU1F1, PSPN, SRP54, DMTN, IFNA2, PRKN,
ACTR2, UROD, STX4, EWSR1, NDUFB7, LILRA3, EIF5B, GALK2, STAM2, UQCRB, TUBG2, GYPA, CAMK2B, TBL1Y, PPM1G, NMRK2, PSMG1, CACNB1, CCT8L2, CALM1, MYT1L, DNAJC16, SLC25A21, ADGRF1, DDX18,
SNRNP27, FBXO40, LARGE1, MYO7A, ACSL6, GBX2, HTR7P1, SLC2A11, UBE3C, KRT84, ZNF484, EPRS1, HUS1, CALY, CDC23, FOXL1, PPIA, IL33R, PCDHB12, ATXN3, HOXB3, GTPBP4, LOC1720, CBARP, ITCH,
PRPF18, ZNF696, TYW1, API5, OTUD7B, OR3A2, RPLP0, PRKAA2, WNT8B, EVI5, TSN, WDR77, LTB4R, OR5I1, RPL14, RPL21, STAG1, CSNK1G1, CHRM2, FOXD2, RPL12, GART, RBBP9, HLA-DRB4, SBNO1

Set: CLK4 knockdown 96h HEPG2
